GSE210580_3_v_12_rag2_mouse
Mus musculus (genes given as human orthologs), Harmonizome dataset RummaGEO Gene Perturbation Signatures

oligodendrocyte control pair cerebral cortex rag2 sex vs microglia ko pair cerebral cortex rag2 / sex male (RummaGEO, )

Study: GSE210580
Link: https://rummageo.com/term-search?q=GSE210580
Set type: gene perturbation
Association: gene-gene perturbation associations by differential expression of genes across RNA-seq samples from NCBI GEO
Measurement: gene expression by RNA-seq

Increased expression (413):
CNDP2 UNC93B1 ST3GAL5 RHOH GUCA1A DNAAF3 IER3 NFE2L2 WHRN FNIP1 IFNB1 HLA-DOB PNP HIF1A GZMB PRR33 ARF6 JUNB ARHGDIB PEAR1 NCF2 CRYBB1 SLCO4A1 CTSB CARD19
IPO7 WDR26 RCSD1 MEF2A RAC2 CSF2RB GPR35 CD74 CAPZA2 EHD1 CD300C S100A9 ATP6V0C MAN1C1 RGS19 GDI2 EGR2 CX3CR1 RALB IL6R FAM107B TGM2 WAS EFHD2 SLC26A1
RASSF4 SPDL1 CTSS VPS26A PFN1 TRAF2 LPCAT2 PIK3CD MARCKSL1 CTSH DOCK8 BCOR BMP2K ST3GAL6 MTR SERPINE1 SPI1 SMCR8 BCL10 B2M DYRK2 C1QC PIK3CG H2AZ1 RGS10
PLAGL2 MYBPC3 SLC4A7 AIM2 LPIN2 ARHGAP27 SASH3 MERTK FAM133B PPP1R10 WIPF1 SELENOP NDEL1 CSF3R ACTR3 WASF2 LRRFIP1 TMSB4X DDX5 ASB10 ZFP36 BRD2 NFKBIZ CDK12 PCNA
ARHGDIA SPINT1 CNOT1 SUSD3 GNA15 IFNGR1 SLC11A2 CHD2 DENR SSH2 PITPNA PFKFB3 FES BRI3 ARAP3 TMEM273 PLD4 MYO1G TICAM2 GPR34 SF3B1 PACSIN2 ALB PPP1R15A SLC7A8
SF1 POU2F2 MACF1 RANBP2 CLTA IER2 IRGC BTG2 CCL17 MADCAM1 GPR84 ITPRIP CMTM3 LPAR5 P2RY12 UCP1 UCP2 SLC40A1 C9orf72 PSAP CRLF3 TGFBR1 LGMN RPS27A MAP2K3
SFPQ C16orf54 EGFL8 IFNAR2 ODC1 RASA4 FRMD4A SRGAP2 CTSZ MOB3C TMEM71 UBE2D3 NEK6 TNFAIP3 NIBAN1 TANC2 CLTC LCP1 LYN SDCBP FGD2 PMAIP1 LPL MLXIP CLIC1
IL2RB CDC42 ARPC4 ATF4 CD33 PRDM1 NOTCH2 GNS LRP5 TGFB1 ARPC5 CFH SALL1 ICOSLG RRBP1 CORO1A IFNGR2 CXCL16 TCIRG1 DYRK1A AFP COLGALT1 SNAP23 UBASH3B OLFML3
SMAP2 TYROBP CFL1 M6PR CDCA7 BAZ1A PLEKHO2 ARHGEF40 IFNAR1 CEBPG SLAMF8 RPL3 SLA PROKR1 GPR31 RPL7A RPL10 SLC3A2 ITPRIPL2 RBPJ RASAL3 N4BP1 DIAPH2 ARPC2 ARL4C
CHD4 ZC3H12C TBC1D9 STAT5A HNRNPAB SCPEP1 NAB2 BTG1 RHOB CD244 CYFIP1 CRK CCNL1 NFYA NABP1 COTL1 NRROS NCF1 CACUL1 HCAR2 IRAK2 ARPC1B AZIN1 UBE2J1 TBXAS1
RLIM HELZ2 FBXW11 TLR1 SQSTM1 HAVCR2 DAPP1 SERINC3 DDX3X TMEM131L ALAS1 SLC38A12 DOK1 C3AR1 MEFV ASTL SLC15A4 SMARCE1 SGPL1 MAN1A1 PTAFR DOCK2 B4GALT5 SLC15A3 IRF5
ZNRF2 M1AP EXOC3L4 GNG10 MYO1C EPB41L2 TAPBP CLN8 GMIP ALPK1 CEBPA JUND TEP1 EEIG2 RAP2C APBB1IP ITGB5 EIF4A1 LCP2 OAT UTF1 ATF3 FSCN1 ANXA7 PLEKHG6
FAU SPATA13 FBRS TUBB6 ABL2 RBM39 SLC12A4 FAM167B PVRIG MTDH PTPRC LGALS8 FTL EIF5 ACP2 AHNAK PHF23 RAB8B PTGS1 CD164 CARD11 CKAP2L PCF11 CTSD EIF6
ABCA9 TMEM119 MTMR12 APOBR NARS1 TICAM1 DGKD SKAP2 IER5 PPM1N ANO7 DDX6 MFNG CNBP C1QB MGAT4A GTPBP4 CAPZB PCBP1 SKIL SDC4 REL MEX3C CAPZA1 UBE2F
S100A8 SOWAHC PPP4R2 COL27A1 RILPL2 PLEKHO1 GNA13 RIPK3 AVPR2 TAF1D ADAP2 FAM91A1 TNFAIP8 CD63 STAB1 ARF1 USP18 MCL1 OPHN1 NLRP1 HCLS1 ERP29 RNF114 HDLBP MILR1
DUOXA1 JMJD1C TTC17 B3GALNT1 ST6GALNAC4 CAPNS2 PDIA6 ETS2 MYH9 GADD45B MAP3K8 AFF4 TAFA3 IL10RA RENBP AKAP13 ACTR2 DENND4A CD37 BCL3 MYO1H USP8 KDM6B SWAP70 PNPLA7
INPP5D OTUD1 ETF1 F11R IKZF1 TOX4 PPP1R18 TPM3 PACC1 SNX5 CDKN1A HIVEP1 SIRPA

Decreased expression (459):
ABAT, ABCA2, ABLIM2, ACOT7, ACSL3, ADAM22, ADCY1, ADCYAP1R1, ADGRB1, ADGRB2, ADGRL3, ADORA1, AGAP1, AGAP2, AGTPBP1, AHI1, AK3, AKAP11, AKAP7, AKT3, AKTIP, ALCAM, ANK3, ANKIB1, ANKRD40,
ANKS1B, ANO4, APBA1, APBB1, APLP1, APLP2, APOD, APP, ARAP2, ARHGAP21, ARHGAP23, ARHGEF10, ARHGEF12, ARHGEF28, ARMH4, ARNT2, ASPA, ASPHD2, ATG4C, ATP9A, ATRN, AUTS2, BCAN, BCAT1, BICD1,
BRD10, BRSK2, C1orf21, CACNG7, CAMK2A, CAMK2N2, CCKBR, CCP110, CD47, CDC42BPA, CDK16, CDK18, CELF4, CELSR2, CENPB, CEP72, CFL2, CHL1, CHSY3, CILK1, CIPC, CLASP2, CLIP3, CLMN, CMTM5,
COBL, COBLL1, CORO2B, COX6A1, CPE, CPLX2, CPT1C, CREBRF, CREG2, CRIM1, CSRP1, DAB1, DACT3, DBI, DBN1, DBNDD2, DCTN1, DENND5B, DESI1, DGKI, DHCR24, DIO2, DIP2A, DIXDC1, DLG4,
DNAAF9, DNM3, DOCK9, DOK6, DPY19L1, DPYSL4, DSCAML1, DTNA, DYNC1H1, DYNC1LI2, DZIP1, EDIL3, EDNRB, EFHD1, EHD3, ELAPOR2, ELAVL3, ELOVL5, ELOVL7, EML2, EML5, EMSY, ENDOD1, ENPP2, ENPP5,
EPAS1, EPB41L1, EPB41L3, EPB41L4B, EPHB1, EPS15, ERBB4, ERMN, ETV1, FAIM2, FAM131B, FAM168A, FAM171B, FAM219A, FASN, FBXL16, FBXO32, FBXO7, FEZ1, FGFR2, FKBP1A, FMNL2, FNBP1, FOLH1, FRMD5,
FSD1L, FZD3, GABRB2, GAL3ST1, GALNT16, GAS7, GFOD1, GLRB, GNAO1, GNG3, GNG8, GPC1, GPM6B, GPR37, GPRC5B, GPT2, GRB14, GRIA4, GRID2, GRIK2, GRM3, GSN, GTF3C1, GUCY1A2, GUK1,
HABP4, HAPLN2, HDGFL3, HECTD4, HEPACAM, HID1, HIPK2, HMGCS1, HNRNPH3, HOMER2, HSPH1, IFTAP, IGIP, IGSF11, IGSF9B, IL1RAP, INPP5F, IQSEC1, ITFG1, JAKMIP2, JCAD, JPH4, KCNA1, KCNA2, KCNA6,
KCNJ10, KCNQ3, KIAA1549, KIAA1549L, KIAA1958, KIF13B, KIF1A, KIF1B, KIF21A, KIF3C, KIF5A, KIF5B, KIF5C, KIRREL3, KLHL2, KLHL4, KNDC1, KSR2, LANCL2, LGI3, LLGL1, LMTK3, LPAR1, LRP1B, LRP3,
LRRC4B, LRRC8B, LRRTM4, LSAMP, MAGI2, MAP1A, MAP2, MAP3K13, MAP4, MAP6, MAP6D1, MAP7, MAP7D2, MAST3, MBNL2, MECP2, MEGF9, MEIS2, MFSD6, MPP2, MTSS2, MTURN, MYO6, MYRF, MZB1,
NACAD, NACC2, NBR1, NCALD, NCAM1, NCAM2, NCAN, NDRG1, NDRG2, NECTIN1, NEDD4, NFASC, NFE2L3, NFIX, NHSL1, NINJ2, NKAIN2, NKX6-2, NLGN1, NLGN3, NPDC1, NRBP2, NRCAM, NRXN2, NTRK2,
NUDT14, NUDT3, NUDT4, OGDHL, OMG, OPALIN, OSBPL1A, OTUD7B, OXSR1, PACS2, PAK5, PAQR4, PCDH17, PCDH9, PCSK1N, PCYT1B, PDE8A, PEX5L, PFN2, PHACTR1, PHLPP1, PHYHIPL, PKNOX2, PKP4, PLAAT3,
PLEKHA1, PLEKHB1, PLEKHH1, PLS1, PPP1R16B, PPP1R3C, PPP2R2C, PRICKLE1, PRIMA1, PRKACB, PRKCZ, PRNP, PRR35, PRRT1, PRXL2A, PSD3, PSIP1, PTGDS, PTN, PTPDC1, PTPN11, PTPN5, PTPRD, PTPRK, PTPRS,
PXDN, QDPR, R3HDM1, RAB11FIP4, RABGAP1L, RAPGEF4, RBFOX2, RCAN2, RCBTB1, RFLNB, RFTN2, RHOU, RIMS2, RMND5A, RNF122, RNF13, RNF7, RPRD1A, RTN4, RUBCN, S100B, S1PR5, SACK1D, SAMD12, SAMD4A,
SC5D, SCCPDH, SCG3, SCN7A, SCRN1, SELENOM, SELENOW, SEMA5A, SEMA6A, SEMA6D, SEMA7A, SEPTIN3, SEPTIN7, SEPTIN8, SERINC5, SESN3, SEZ6, SEZ6L2, SH3GL3, SHANK1, SHISA4, SHISA7, SHISAL1, SLC1A1, SLC24A2,
SLC25A23, SLC25A27, SLC25A4, SLC44A1, SLC48A1, SLC6A1, SMARCC2, SMCO3, SNURF, SORL1, SORT1, SPOCK1, SPOCK3, SPON1, SPTBN1, SPTBN2, SRCIN1, SSTR1, ST18, ST6GAL2, ST8SIA3, STARD13, STK39, STMN1, STOX2,
STX1B, SV2A, SVIP, SYDE2, SYNGR3, SYT11, TCF20, TECPR2, TEX2, TIMP4, TMCC1, TMCC2, TMEFF1, TMEFF2, TMEM132B, TMEM163, TMEM178B, TMEM229A, TMEM98, TMOD2, TNK2, TPPP, TPPP3, TPRN, TPST1,
TRANK1, TRIM2, TTBK2, TTLL7, TTYH1, TTYH2, TUB, TUBA1A, TUBB4A, TULP4, UNC5C, UNC79, USP30, USP46, USP48, VEGFA, VXN, WASF3, WDR17, WDR47, WIPI1, WNK1, YLPM1, YWHAQ, ZBTB20,
ZBTB38, ZCCHC24, ZDHHC17, ZDHHC9, ZFHX4, ZNF365, ZNF536, ZNF664, ZNF704
